Organism: Homo sapiens
Source: Harmonizome dataset Tahoe Therapeutics Tahoe 100M Perturbation Atlas
Set type: drug perturbation
Association: gene-drug perturbation associations by differential expression of gene following drug perturbation
Measurement: gene expression by RNA-seq

Increased expression (100):
LMO7, BACE2, HERC4, KYNU, AKAP13, RAD51B, HSP90AA1, MGAT5, MACC1, HSPH1, ARHGAP21, SLTM, TXNRD1, GULP1, IFIT2, MYO5B, GPCPD1, SMOC1, PPP2R2A, DSCAM, TOP1, AFF1, KRT17, HSP90AB1, IGF1R,
POTEF, HSPD1, SCD, SEMA3A, TTC3, RAB7A, PTEN, RPL31, GPRC5A, EZR, GSK3B, MYOF, NCOA3, MAP4K3, CYP1B1, RPL23, UBE2D3, CLIC4, ATP11A, MAP4K5, ZC3HAV1, BMAL2, KANSL1, DUSP10, SLK,
PARD6B, ARID4B, NBAS, SVIL, QKI, ZNRF2, PDE10A, NPEPPS, ARAP2, DPYD, ANKRD17, PPP1R15A, OSBPL3, SRPK2, IFIH1, RLF, EGFR, HNRNPDL, SCAF11, SMC5, ZC3H3, RAB11FIP1, HIVEP3, THSD4, ENO1,
ANXA11, RPL26, PMAIP1, ZKSCAN1, LRBA, FOXO3, PRDM1, ZMYM5, CSNK1A1, NACA, RABGEF1, EPS8, SLC7A2, CRIM1, SQSTM1, GPHN, SOS1, B2M, PHLDB2, CNOT4, SLMAP, STAT1, PACSIN2, ERC2, KMT2C

Decreased expression (100):
FN1 ATP2C2 PDE4D CEMIP GRB10 SAMD4A SHB FNDC3B COL6A3 SLC24A3 ADAMTS6 MMP1 CEACAM5 IGFBP3 AGAP1 ERRFI1 NALF1 PITPNC1 AHNAK HSPA5 PLOD2 FAM13A HOMER1 LAMB3 APBB2
ZSWIM6 LAMC2 ADGRB3 NAMPT GBE1 RORA MAML3 SEPTIN10 BRIP1 HSP90B1 ABI3BP LDHA DOCK5 TRPS1 ERO1A VMP1 SOD2 ANTXR2 PLAUR RBM47 ARHGAP32 SLC6A14 SACK1A ASAP1 ABCG1
MICAL2 MXD1 ATP13A3 MAN2A1 FTH1 SLC5A3 NDRG1 PFKFB4 BAIAP2L1 WARS1 HPCAL1 AGFG1 FLNB ZMYND8 TC2N S100A9 SF3B1 PARD3 CALM1 ARFGEF1 ANKRD11 HLA-B ARPC2 OXR1 AKAP12
C1D ABCA1 CDH13 DENND4A TMSB10 MAML2 SPTBN1 MAST4 BAZ2B ATF6 RERE MDM2 CA12 DOCK1 SCFD1 HIPK2 ARHGAP12 FRMD5 DIAPH2 EMP1 AK1 LPP RTN4 ACTG1 GRAMD1B

Gene set: Resveratrol_NCI-H2122
Resveratrol perturbation in NCI-H2122 cell line (Tahoe Therapeutics)
